Organism: Homo sapiens
Source: Enrichr library LINCS L1000 Chem Pert
Set type: genes differentially expressed after treatment with a drug or compound
Resource: https://clue.io/

Up-regulated or higher (75):
- ABCC5 (ATP binding cassette subfamily C member 5)
- ADAM23 (ADAM metallopeptidase domain 23)
- AIF1 (allograft inflammatory factor 1)
- AIPL1 (AIP like 1 HSP90 co-chaperone)
- AK2 (adenylate kinase 2)
- AKAP13 (A-kinase anchoring protein 13)
- ALDH1L1 (aldehyde dehydrogenase 1 family member L1)
- ALG12 (ALG12 alpha-1,6-mannosyltransferase)
- ANK1 (ankyrin 1)
- ANK2 (ankyrin 2)
- ANXA2P2 (annexin A2 pseudogene 2)
- ARID4B (AT-rich interaction domain 4B)
- ARL3 (ARF like GTPase 3)
- ASS1 (argininosuccinate synthase 1)
- ATF2 (activating transcription factor 2)
- BIRC2 (baculoviral IAP repeat containing 2)
- CA14 (carbonic anhydrase 14)
- CAPN10 (calpain 10)
- CBLL1 (Cbl proto-oncogene like 1)
- CD4 (CD4 molecule)
- CEP164 (centrosomal protein 164)
- CEP68 (centrosomal protein 68)
- CHRNG (cholinergic receptor nicotinic gamma subunit)
- CLEC4A (C-type lectin domain family 4 member A)
- CLU (clusterin)
- COMMD8 (COMM domain containing 8)
- COX7A2L (cytochrome c oxidase subunit 7A2 like)
- CTTN (cortactin)
- CYP2R1 (cytochrome P450 family 2 subfamily R member 1)
- DPT (dermatopontin)
- DTNA (dystrobrevin alpha)
- EGFR (epidermal growth factor receptor)
- ENSA (endosulfine alpha)
- EPHB1 (EPH receptor B1)
- GPER1 (G protein-coupled estrogen receptor 1)
- H2BC8 (H2B clustered histone 8)
- HAVCR1 (hepatitis A virus cellular receptor 1)
- HUS1 (HUS1 checkpoint clamp component)
- IGF1R (insulin like growth factor 1 receptor)
- IGHM (immunoglobulin heavy constant mu)
- INF2 (inverted formin 2)
- IQGAP1 (IQ motif containing GTPase activating protein 1)
- ISYNA1 (inositol-3-phosphate synthase 1)
- ITGBL1 (integrin subunit beta like 1)
- JPT2 (Jupiter microtubule associated homolog 2)
- KIF18B (kinesin family member 18B)
- KNG1 (kininogen 1)
- LMX1B (LIM homeobox transcription factor 1 beta)
- MIA2 (MIA SH3 domain ER export factor 2)
- MTCL1 (microtubule crosslinking factor 1)
- NOTCH1 (notch receptor 1)
- NPHP4 (nephrocystin 4)
- NR3C1 (nuclear receptor subfamily 3 group C member 1)
- NTRK3 (neurotrophic receptor tyrosine kinase 3)
- POLR1HASP (POLR1H antisense, pseudogene)
- PPP1R17 (protein phosphatase 1 regulatory subunit 17)
- PPP2R5D (protein phosphatase 2 regulatory subunit B'delta)
- PPP6R1 (protein phosphatase 6 regulatory subunit 1)
- PRPF18 (pre-mRNA processing factor 18)
- PRR14 (proline rich 14)
- RTN3 (reticulon 3)
- SIGLEC8 (sialic acid binding Ig like lectin 8)
- SPICE1 (spindle and centriole associated protein 1)
- TAX1BP1 (Tax1 binding protein 1)
- TCF20 (transcription factor 20)
- TJAP1 (tight junction associated protein 1)
- ZNF629 (zinc finger protein 629)
- ZNF839 (zinc finger protein 839)
- ZNF84 (zinc finger protein 84)
- ZNF93 (zinc finger protein 93)
- ZNHIT1 (zinc finger HIT-type containing 1)
- ZNRF4 (zinc and ring finger 4)
- ZP2 (zona pellucida glycoprotein 2)
- ZPBP (zona pellucida binding protein)
- ZRSR2 (zinc finger CCCH-type, RNA binding motif and serine/arginine rich 2)

Down-regulated or lower (98):
ABHD2, RREB1, RFPL2, SRC, SLC22A1, CRYZL1, SPPL2B, CLN3, G3BP1, ZMYM2, GABRA4, DPYD, HHEX, SSTR3, STAMBP, FIRRM, DNTTIP2, CDC14B, SLC3A2, SLC38A7, MAP3K12, EED, IFNA2, SOD2, RXYLT1,
HK3, BMP1, SOX11, FLNB, EXTL3, SPINK2, SLC29A1, NALF2, EP300, RFX1, DNAJC4, ENPP1, LPGAT1, EDA2R, COL8A1, PLS3, PLXNA1, PODXL, RGS5, BAHCC1, PLXDC1, ERC2, FMO2, SIKE1, PLSCR2,
AAK1, BCAT1, ANKRD12, FAM13A, CD7, RPL31, CIB2, NCK2, COBLL1, HPRT1, COPZ2, PRDX6, CHI3L1, RPL18, P4HTM, YJU2, APOC2, CYP3A43, DSCR4, PLP1, NOP14-AS1, DPY19L2P2, GFRA2, ALMS1, UFM1,
RPA1, PKLR, ZSCAN5A, FKBP4, EIF4B, NQO2, RETREG2, GGTLC2, H3C11, ATP2B2, CCPG1, STX1A, CD81, HNRNPH2, GDI2, NPRL2, WNT6, DHRS2, DNAH17, ITGA8, SH3BP5, VCAN, HTRA1

Set: CPC006 AGS 6H-pi 103 hydrochloride-11.1
